# SALL4 KD HUMAN GSE35965 CREEDSID GENE 1408 DOWN

Organism: Homo sapiens
Source: ChEA3 benchmark signatures
Content: genes that go down after a single transcription factor is knocked out, knocked down or overexpressed (GEO study)

Genes (313):
CFH, RPS3, COQ5, SGO1, CKS2, GCG, FERMT2, NACA, CHORDC1, DCTN4, RPS8, DDX21, NIN, RPL3, RPL35A, H1-4, PNN, ANXA2, PSMD1, RPL30, CERS2, TUBA1B, RPF2, PTPN11, SUZ12,
TXNRD1, RPS16, RPS28, SLK, STARD7, EIF4EBP2, ETFRF1, MDM2, KTN1, DNAJC2, ACADM, RPLP0, CCDC6, RPL41P5, RPS6, MOCS2, CCDC59, GTPBP4, ALDH1A1, AARS1, BIRC5, UBA52, IARS2, PLK1, CHD4,
RPS10, HNRNPA1P10, SNORD73A, NIP7, ZRANB2, RUMY4, RPL23A, XPOT, PDIA3P1, SNORD5, CKAP5, TMCO1, ZFHX4, AK2, RPL13AP5, HNRNPA1P33, RPP30, HDAC1, RPL17, EIF4B, GRIA2, GINS2, ALG8, ANXA2P2, SNORD76,
DEK, NUCKS1, GAS5, CADM2, PSMD7, MIR1307, RPS17, ACP1, CBX5, BCAT1, PABPC4, NAV3, STIP1, DYNLT1, ZNF354A, EIF2B1, RPL18A, CDC7, TSLIG3A, CLINT1, SBDS, MAPK1IP1L, PRIM1, ACTB, TAF9B,
PPP1CC, SSB, ACOT13, DNTTIP2, ASPM, PXDN, BUB1B, FOXD4L4, TARDBP, UFC1, STRN, RAD21, WBP11, MRPL37, GNL2, TPT1-AS1, SDCBP, DHX15, SNORA61, RPL12, RRP15, RPL13A, TUBB, WARS1, RPL38,
RPL9, NOMO2, SBNO1, MNS1, RPL15, RCN1, GAPDH, RUVBL1, EXOC5, POGLUT3, RPL35, PJA2, FAM120A, HADHA, DEPDC1, FUBP1, HMGN3, CCND2, EEF1G, NOB1, ACAT2, RPS5, GDI2, AGO2, CDC6,
ZMYND11, FAF2, RPL21P28, CCT5, NDUFB4, HNRNPA1P6, GNG10, VIM, PTBP1, HSPA4, RBBP4, PPP6C, DGKH, HNRNPU, DUSP6, RHOA, EEIG2, HIGD2A, NCKAP1, NENF, CEP97, GPX8, TXN, LRFN5, PRR11,
UBA2, ALDH1B1, GOLIM4, RPS18, APEX1, RPL6, SLC25A5, DTL, TCERG1, ROBO1, H2AZ1, GIT2, POMP, U2SURP, SSR2, BTF3L4, RPL31, CERS6, RPL13, DICER1, RPL18, XRN2, NARS1, ATP2B1, VPS37A,
EIF3K, TBL1XR1, JAM3, ADD3, HMGN2, H2BC12, EXOSC10, CFL1, ATP2A2, RPL14, ANP32B, DNA2, NCAPH, KPNB1, P4HB, BMPR2, ROCK2, RPL36AL, API5, PDIA3, NCAPD2, RPS20, CORO1C, SRP68, RPS19,
MEF2C, PTTG1, RPL4, HMMR, UQCRHL, NPM1, WDHD1, LEF1, ARHGAP19-SLIT1, WSB2, RTCA, MTIF2, HSPA8, SPRED2, CHCHD3, COIL, LSM14A, KIAA1143, CD36, RPS24, RPL8, ST13, BZW1, PRDX6, ATP5PO,
RSL1D1, SNORD116-6, LSM12, MRPL3, THOC5, TMEM258, SF3B6, PMS2P8, EEF2, EEF1B2, CCT6A, SKP2, SUCLG1, PSIP1, ARF4, MRPS15, P4HA1, EPRS1, RIOK1, USO1, H2BC12L, CCNB2, LARP1, BRIX1, EIF2S1,
CD164, STAT1, MORF4L1, TYW3, ERO1A, MIX23, FAM86C1P, MPV17, ERH, PSMA4, COL11A1, RPL36A, KIF23, HSPE1, LINC00221, ARV1, H1-0, UBE2J1, PARP2, RPS4X, SNRPD2, CNOT1, RPL5, RPLP2, SHMT2,
SLC16A6, RPS12, BMS1, GINS1, RACK1, RPS26, DNAJC19, THUMPD3, CACYBP, HBS1L, NASP, MT2A, SLC7A1
